Organism: Homo sapiens
Source: Harmonizome dataset LINCS L1000 CMAP Signatures of Differentially Expressed Genes for Small Molecules
Set type: small molecule perturbation
Association: gene-small molecule associations by differential expression of gene following small molecule perturbation
Measurement: gene expression by L1000 assay

Increased expression (50):
- 1060P11.3
- ALDH1A1 (aldehyde dehydrogenase 1 family member A1)
- ATP5IF1 (ATP synthase inhibitory factor subunit 1)
- CCN2 (cellular communication network factor 2)
- CGRRF1 (cell growth regulator with ring finger domain 1)
- CHAC1 (ChaC glutathione specific gamma-glutamylcyclotransferase 1)
- CHEK1 (checkpoint kinase 1)
- CHI3L1 (chitinase 3 like 1)
- CYFIP2 (cytoplasmic FMR1 interacting protein 2)
- DLC1 (DLC1 Rho GTPase activating protein)
- DNAJB6 (DnaJ heat shock protein family (Hsp40) member B6)
- DUSP10 (dual specificity phosphatase 10)
- DUSP6 (dual specificity phosphatase 6)
- ENO2 (enolase 2)
- EPHB2 (EPH receptor B2)
- EREG (epiregulin)
- FLRT3 (fibronectin leucine rich transmembrane protein 3)
- GDF15 (growth differentiation factor 15)
- GEM (GTP binding protein overexpressed in skeletal muscle)
- GGH (gamma-glutamyl hydrolase)
- GPNMB (glycoprotein nmb)
- GULP1 (GULP PTB domain containing engulfment adaptor 1)
- HES1 (hes family bHLH transcription factor 1)
- HSPB1 (heat shock protein family B (small) member 1)
- IFI27 (interferon alpha inducible protein 27)
- IFRD1 (interferon related developmental regulator 1)
- ITGA6 (integrin subunit alpha 6)
- LAPTM4B (lysosomal protein transmembrane 4 beta)
- MELK (maternal embryonic leucine zipper kinase)
- MMP3 (matrix metallopeptidase 3)
- MX2 (MX dynamin like GTPase 2)
- NAV2 (neuron navigator 2)
- PDGFD (platelet derived growth factor D)
- PDLIM5 (PDZ and LIM domain 5)
- PLS3 (plastin 3)
- PRDX2 (peroxiredoxin 2)
- QPCT (glutaminyl-peptide cyclotransferase)
- RCAN1 (regulator of calcineurin 1)
- RPS27L (ribosomal protein S27 like)
- RUNX1T1 (RUNX1 partner transcriptional co-repressor 1)
- SAMD4A (sterile alpha motif domain containing 4A)
- SERPINA1 (serpin family A member 1)
- SPRY2 (sprouty RTK signaling antagonist 2)
- SS18L1 (SS18L1 subunit of BAF chromatin remodeling complex)
- STOM (stomatin)
- STXBP1 (syntaxin binding protein 1)
- TFPI2 (tissue factor pathway inhibitor 2)
- TNC (tenascin C)
- TRIM2 (tripartite motif containing 2)
- XIST (X inactive specific transcript)

Decreased expression (32):
MAOB, GLIPR1, PRPF4, ADA, RBPMS, LTF, KRT18, CSTA, RASSF2, MAPT, SCGB1D2, PRKCB, TNFAIP8, CFD, AKR7A3, HCAR3, TMEM100, CA12, DSP, CRYBG1, REEP1, GUCY1A1, BID, PIP, MYH11,
RPS4Y1, ASS1, EIF4G1, NR1H2, BASP1, FHL1, FKBP5

Gene list: BRD-K12787259_CX-5461_HT29_24_h_1.11_um
